# CRCGN011_HEPG2_24H:C12

Organism: Homo sapiens
Source: Harmonizome dataset Carcinogenome Chemical Perturbation Carcinogenicity Signatures
Set type: small molecule perturbation
Association: gene-small molecule perturbation associations by differential expression of gene following small molecule perturbation
Measurement: gene expression by L1000 assay

caprolactam 1.25 um perturbation at 24 h in HEPG2 (Carcinogenome)

Increased expression (32):
- CYCS (cytochrome c, somatic)
- INPP4B (inositol polyphosphate-4-phosphatase type II B)
- ABCC5 (ATP binding cassette subfamily C member 5)
- CIAO3 (cytosolic iron-sulfur assembly component 3)
- CASP2 (caspase 2)
- CSK (C-terminal Src kinase)
- CLPX (caseinolytic mitochondrial matrix peptidase chaperone subunit X)
- HERC6 (HECT and RLD domain containing E3 ubiquitin protein ligase family member 6)
- NUDT9 (nudix hydrolase 9)
- TIMM22 (translocase of inner mitochondrial membrane 22)
- SNAP25 (synaptosome associated protein 25)
- SSBP2 (single stranded DNA binding protein 2)
- P4HTM (prolyl 4-hydroxylase, transmembrane)
- DYNLT3 (dynein light chain Tctex-type 3)
- ABHD6 (abhydrolase domain containing 6, acylglycerol lipase)
- GPATCH8 (G-patch domain containing 8)
- MICALL1 (MICAL like 1)
- P3H4 (prolyl 3-hydroxylase family member 4 (inactive))
- PVALB (parvalbumin)
- UTP11 (UTP11 small subunit processome component)
- HLA-DRA (major histocompatibility complex, class II, DR alpha)
- KAT6A (lysine acetyltransferase 6A)
- RBM22 (RNA binding motif protein 22)
- YIF1A (Yip1 interacting factor homolog A, membrane trafficking protein)
- SIX1 (SIX homeobox 1)
- MAST2 (microtubule associated serine/threonine kinase 2)
- SNUPN (snurportin 1)
- ZMYM2 (zinc finger MYM-type containing 2)
- TSKU (tsukushi, small leucine rich proteoglycan)
- CHN1 (chimerin 1)
- NOSIP (nitric oxide synthase interacting protein)
- SNCA (synuclein alpha)

Decreased expression (34):
- LDHD (lactate dehydrogenase D)
- ACAA1 (acetyl-CoA acyltransferase 1)
- PKIG (cAMP-dependent protein kinase inhibitor gamma)
- DNM1L (dynamin 1L)
- IARS2 (isoleucyl-tRNA synthetase 2, mitochondrial)
- THAP11 (THAP domain containing 11)
- PECR (peroxisomal trans-2-enoyl-CoA reductase)
- HSD17B11 (hydroxysteroid 17-beta dehydrogenase 11)
- ARID5B (AT-rich interaction domain 5B)
- MAP7 (microtubule associated protein 7)
- AZGP1 (alpha-2-glycoprotein 1, zinc-binding)
- RNF167 (ring finger protein 167)
- DHRS7 (dehydrogenase/reductase 7)
- GNA11 (G protein subunit alpha 11)
- MAP4K4 (mitogen-activated protein kinase kinase kinase kinase 4)
- SNX11 (sorting nexin 11)
- SHTN1 (shootin 1)
- PON3 (paraoxonase 3)
- EXT1 (exostosin glycosyltransferase 1)
- ECHDC3 (enoyl-CoA hydratase domain containing 3)
- CLDN7 (claudin 7)
- KLHL2 (kelch like family member 2)
- RAD51C (RAD51 paralog C)
- PHYHIP (phytanoyl-CoA 2-hydroxylase interacting protein)
- TBK1 (TANK binding kinase 1)
- TRPM2 (transient receptor potential cation channel subfamily M member 2)
- NR5A2 (nuclear receptor subfamily 5 group A member 2)
- ITGA7 (integrin subunit alpha 7)
- ACADVL (acyl-CoA dehydrogenase very long chain)
- CCN5 (cellular communication network factor 5)
- CXCL11 (C-X-C motif chemokine ligand 11)
- TSTD1 (thiosulfate sulfurtransferase like domain containing 1)
- SLC17A4 (solute carrier family 17 member 4)
- ANG (angiogenin)
